CPC017 A549 24H-thm-i-94-10.0
Homo sapiens, Enrichr library LINCS L1000 Chem Pert

Set type: genes differentially expressed after treatment with a drug or compound
Resource: https://clue.io/

Up-regulated or higher (93):
ABCB6, ABI2, AHCYL2, ALAS1, ALDOB, ANGEL2, AOX1, APOE, APOOL, ARHGDIA, ARID1A, ATP6V0E1, ATXN2L, BCL7C, BEST2, BHMT2, BNIP3, C1orf116, CA12, CACNA1D, CCKBR, CCNA1, CCNA2, CCND2, CDK10,
CDYL, CLASP2, CMPK1, COL18A1, COL1A1, COPS7B, CPB2, CPNE3, CRISP1, CRLF1, CXCL11, DAG1, DR1, DSN1, DST, EI24, ELP4, ERBB3, FAM53C, FBXO24, FOSL2, FRS2, GET3, GHR, GNAI2,
GOLGA1, GSC2, GUCY1B1, GUCY1B2, H2BC4, HMGXB4, HNRNPL, HTR5A, ITGA4, JAG2, KATNA1, LAP3, MACO1, NABP1, NIPSNAP1, NOTCH1, ODR4, P4HA2, PBX1, PDE3B, PIN1, PLEKHM1, PLPBP, PLXND1, PMEPA1,
PNP, PRPF18, PTMA, RAD50, RELB, RMC1, RTN3, SZRD1, TAF1A, TAF4, TCF20, TCP10L3, TCP11L1, TLL2, TRIM2, WWC2, XK, XRCC4

Down-regulated or lower (174):
AARSD1, AASDHPPT, AASS, ACSF2, ACTN4, ACTR2, ACVR1, ADAM11, ADAM28, ADCY1, ADCY2, ADGRB1, ADGRE3, AIMP2, ALDOB, ALX3, AMACR, AMD1, AMIGO2, ANKRD12, AOX1, APBB2, ARAP2, ARF1, ARHGAP25,
ARHGAP32, ARHGAP33, ARHGEF40, ARHGEF7, ARL2BP, ART3, ASCL1, ATF4, ATP2A3, ATP6V1D, ATRAID, AURKA, B3GALT1, BAHD1, BAMBI, BCKDK, BCL10, BCLAF1, BCR, BHLHE40, BIN1, BLCAP, BLK, BMP1, BMP6,
BNC2, BSPRY, BUB1B, CAND1, CAND2, CASKIN2, CASP10, CCDC81, CCL5, CD47, CD81, CDC14B, CDC42EP4, CDH18, CDHR1, CDK1, CDK5RAP3, CENPM, CHD3, CHKB, CLCA1, CLCNKB, CLDN7, CLEC7A, CLINT1,
CLN3, COBLL1, COL11A1, COL16A1, CPS1, CPS1-IT1, CRB1, CROCCP3, CTAG2, CTNS, DAXX, DEGS1, DENR, DMAC2L, DPP6, DSP, EED, EHD1, EHMT1, EIF1AX, EIF2AK1, EIF5A, ELF4, ELK4, EMX1,
EP300, EPRS1, ERAP1, ERGIC3, ERLIN1, FAIM, FBXO11, FDFT1, FKBP4, FLNB, FMO2, FN1, FOSL1, FOXD2, FPGT, FUBP1, GABRR2, GALE, GAPDH, GDI2, GFI1B, GHITM, GM2A, GMIP, GNA11,
GUCY1A2, GYS1, H3C11, HAX1, HBB, HEATR1, HLA-DMA, HLA-DRA, HMGCS1, HNRNPA3P1, ICA1, JMJD6, KCND3, LINC01565, METTL4, MISP, NOC2L, NOSIP, NREP, NTRK2, PIGB, PMAIP1, POLD4, POP4, PRR15L,
RAC2, RECK, RFX5, RITA1, RPAP1, SGF29, SH3BP5, SHB, SLC25A46, SLF2, SMNDC1, STAT5B, TMCO1, TMEM109, TMEM258, TRAPPC3, TSKU, UBE2L6, UBE3B, UBE3C, USP14, VPS72, WNT6, ZDHHC6
